Organism: Homo sapiens
Source: Enrichr library Diabetes Perturbations GEO 2022
Set type: genes differentially expressed in disease samples or models against controls
Resource: https://appyters.maayanlab.cloud/#/Gene_Expression_T2D_Signatures

Up-regulated or higher (125):
- ARL17A (ARF like GTPase 17A)
- ARPP21 (cAMP regulated phosphoprotein 21)
- ASPM (assembly factor for spindle microtubules)
- BEX1 (brain expressed X-linked 1)
- BLK (BLK proto-oncogene, Src family tyrosine kinase)
- BNC1 (basonuclin zinc finger protein 1)
- BUB1 (BUB1 mitotic checkpoint serine/threonine kinase)
- C1QL3 (complement C1q like 3)
- C4B (complement C4B (Chido/Rodgers blood group))
- CALML3 (calmodulin like 3)
- CCL11 (C-C motif chemokine ligand 11)
- CCL13 (C-C motif chemokine ligand 13)
- CCL25 (C-C motif chemokine ligand 25)
- CD1A (CD1a molecule)
- CD1B (CD1b molecule)
- CD1E (CD1e molecule)
- CD79A (CD79a molecule)
- CDCA2 (cell division cycle associated 2)
- CHIT1 (chitinase 1)
- CKMT1A (creatine kinase, mitochondrial 1A)
- CLC (Charcot-Leyden crystal galectin)
- CLEC18B (C-type lectin domain family 18 member B)
- CLRN3 (clarin 3)
- CMPK2 (cytidine/uridine monophosphate kinase 2)
- COL17A1 (collagen type XVII alpha 1 chain)
- CRHR1 (corticotropin releasing hormone receptor 1)
- CXCL6 (C-X-C motif chemokine ligand 6)
- DEFA1 (defensin alpha 1)
- DEFB1 (defensin beta 1)
- DNTT (DNA nucleotidylexotransferase)
- DPYS (dihydropyrimidinase)
- DSC3 (desmocollin 3)
- DSG1 (desmoglein 1)
- DSG3 (desmoglein 3)
- DUX4 (double homeobox 4)
- EDN3 (endothelin 3)
- ELANE (elastase, neutrophil expressed)
- ESPNL (espin like)
- ETNPPL (ethanolamine-phosphate phospho-lyase)
- EVA1A (eva-1 homolog A, regulator of programmed cell death)
- FERMT1 (FERM domain containing kindlin 1)
- FOXN1 (forkhead box N1)
- GJB2 (gap junction protein beta 2)
- GJB6 (gap junction protein beta 6)
- HERC6 (HECT and RLD domain containing E3 ubiquitin protein ligase family member 6)
- HLA-DQB1 (major histocompatibility complex, class II, DQ beta 1)
- HLA-DRB5 (major histocompatibility complex, class II, DR beta 5)
- HOXA13 (homeobox A13)
- IFI44 (interferon induced protein 44)
- IFI44L (interferon induced protein 44 like)
- IFI6 (interferon alpha inducible protein 6)
- IFIT1 (interferon induced protein with tetratricopeptide repeats 1)
- IFIT3 (interferon induced protein with tetratricopeptide repeats 3)
- IGLL5 (immunoglobulin lambda like polypeptide 5)
- INSRR (insulin receptor related receptor)
- ISG15 (ISG15 ubiquitin like modifier)
- ITLN1 (intelectin 1)
- KCNA1 (potassium voltage-gated channel subfamily A member 1)
- KCNA3 (potassium voltage-gated channel subfamily A member 3)
- KCNC2 (potassium voltage-gated channel subfamily C member 2)
- KCNH5 (potassium voltage-gated channel subfamily H member 5)
- KCNU1 (potassium calcium-activated channel subfamily U member 1)
- KRT1 (keratin 1)
- KRT13 (keratin 13)
- KRT14 (keratin 14)
- KRT15 (keratin 15)
- KRT17 (keratin 17)
- KRT19 (keratin 19)
- KRT36 (keratin 36)
- KRT5 (keratin 5)
- LAIR2 (leukocyte associated immunoglobulin like receptor 2)
- LPA (lipoprotein(a))
- LY6D (lymphocyte antigen 6 family member D)
- MKI67 (marker of proliferation Ki-67)
- MMP8 (matrix metallopeptidase 8)
- MS4A1 (membrane spanning 4-domains A1)
- MUC16 (mucin 16, cell surface associated)
- MYB (MYB proto-oncogene, transcription factor)
- MYH8 (myosin heavy chain 8)
- NEIL3 (nei like DNA glycosylase 3)
- NELL1 (neural EGFL like 1)
- NKD2 (NKD inhibitor of Wnt signaling pathway 2)
- NPFFR2 (neuropeptide FF receptor 2)
- NPIPA8 (nuclear pore complex interacting protein family member A8)
- NPY4R (neuropeptide Y receptor Y4)
- NTF4 (neurotrophin 4)
- OAS1 (2'-5'-oligoadenylate synthetase 1)
- OAS2 (2'-5'-oligoadenylate synthetase 2)
- OAS3 (2'-5'-oligoadenylate synthetase 3)
- OASL (2'-5'-oligoadenylate synthetase like)
- OPALIN (oligodendrocytic myelin paranodal and inner loop protein)
- OR10R2 (olfactory receptor family 10 subfamily R member 2)
- OR4F21 (olfactory receptor family 4 subfamily F member 21)
- OR52K2 (olfactory receptor family 52 subfamily K member 2)
- PALM3 (paralemmin 3)
- PAX5 (paired box 5)
- PAX9 (paired box 9)
- PCK1 (phosphoenolpyruvate carboxykinase 1)
- PRSS33 (serine protease 33)
- PRTN3 (proteinase 3)
- PSMB11 (proteasome subunit beta 11)
- PTCRA (pre T cell antigen receptor alpha)
- RAB25 (RAB25, member RAS oncogene family)
- RAG1 (recombination activating 1)
- RAG2 (recombination activating 2)
- RHAG (Rh associated glycoprotein)
- RIPK4 (receptor interacting serine/threonine kinase 4)
- ROR2 (ROR family WNT receptor 2)
- RPL9 (ribosomal protein L9)
- RSAD2 (radical S-adenosyl methionine domain containing 2)
- RUMY3 (RUMY family member 3)
- SCD (stearoyl-CoA desaturase)
- SCEL (sciellin)
- SERPINB5 (serpin family B member 5)
- SH2D1A (SH2 domain containing 1A)
- SLAMF1 (signaling lymphocytic activation molecule family member 1)
- SLC12A1 (solute carrier family 12 member 1)
- SLC6A1 (solute carrier family 6 member 1)
- SLC7A3 (solute carrier family 7 member 3)
- SYT4 (synaptotagmin 4)
- TBATA (thymus, brain and testes associated)
- TIMD4 (T cell immunoglobulin and mucin domain containing 4)
- TOP2A (DNA topoisomerase II alpha)
- TRIM29 (tripartite motif containing 29)
- VSTM1 (V-set and transmembrane domain containing 1)

Down-regulated or lower (154):
AADAC, ACR, ACTA2, ACTC1, ACTG2, ADAMTS1, APOLD1, AQP5, ARC, AREG, ARID5B, ASB2, ASPG, ATP13A5, ATP1A2, ATP6V1G2, BFSP1, BHLHE40, BMP2, BMP3, C1QTNF4, C4B_2, CCDC184, CEMP1, CHURC1-FNTB,
CIART, CISH, CNN1, COL11A1, CSF3, CSRNP1, CXCL2, CXCL8, CYP4A11, CYP4B1, CYP4Z1, DAB1, DCAF12L1, DCT, DES, DSCAM, DUSP5, ENDOU, ERC2, ERRFI1, F11, F8A3, FAM222A, FKBP5, FOSL2,
FOXN4, FTCD, GOLGA8O, GPC5, GPR142, HAS1, HGFAC, HLA-DQA2, HPCAL4, HRCT1, IGSF21, IHH, IL6, ITGA8, ITPKC, JPH2, KCNC1, KCNJ1, KLF9, KLHL30, LBP, LCN6, LDB3, LDLR, LMOD1,
MAMLD1, MATN4, MT1A, MYH1, MYH11, MYO3A, MYOCD, NACAD, NR1D1, NR1D2, NR4A3, NTN5, NTS, NUTM2F, OCA2, OR51B2, OR51B5, OR5K2, OSM, OTC, OTOS, PAX4, PDLIM3, PDZRN4, PER1,
PER2, PER3, PLA2G5, PLK5, PLN, PLXNB3, POTEG, PPIAL4E, PRB2, PROKR1, PRR16, PTCHD3, PTGS2, RGPD2, RGS9BP, RHO, RRAD, RSPH14, SELE, SERPINE1, SFRP5, SGCA, SHISA3, SLC25A25, SLC6A15,
SLCO4A1, SLN, SMOC1, SOCS3, SORCS3, SPINK13, SPSB1, SSX5, SYNDIG1, SYNDIG1L, SYT10, TBC1D3K, TEF, TMEM191B, TPSB2, TRDN, TREH, TRHR, TRIM42, TRPM5, TSC22D3, TUBAL3, UBE2QL1, UGT2B4, URGCP-MRPS24,
VWA7, ZBTB16, ZFP57, ZNF536

Gene list: GSE125856 NoCAD-vs-CAD Obese Hs Adipose
Study: GSE125856
